Organism: Homo sapiens
Source: Enrichr library LINCS L1000 Chem Pert
Set type: genes differentially expressed after treatment with a drug or compound
Resource: https://clue.io/

Up-regulated or higher (53):
ACSL1, AHNAK2, AKR1C3, ANK3, ANXA4, BAG3, BIN1, C1orf116, CD36, CENPE, CLDN10, DDAH1, DDIT4, DNAJB1, DNAJB2, DNAJB4, DOCK10, DSG1, FAM13A, FAS, FGFR2, FGFR3, FLG, GAB2, GARRE1,
GASK1B, GNG11, H2BC8, HBB, HILPDA, HMGA2, HMOX1, HSP90AB1, HSPA6, HSPA8, HSPB1, HSPH1, IL33R, IMPA2, KCNJ15, MCOLN1, NEDD9, PGK1, PLBD1, PLS3, RHOB, RPS4Y1, SFTPA2, SFTPB, SFTPC,
SPAG4, TGFBI, VCAM1

Down-regulated or lower (47):
A2M, ABAT, ACAT2, ADCY1, AREG, ATP2B4, CASP2, CCL5, CCND2, CD99, CLEC11A, COL13A1, COL15A1, ECM1, EDNRA, FBLN1, FST, GGH, HES1, ID2, IER3, IGFBP2, IRS1, IRS2, ITGB4,
ITM2A, LGALS1, LOC728855, MATN2, MMP9, MPPED2, MRPS16, NPY1R, PALLD, PEG3, PLAT, PRKAR2B, PRNP, PSPH, RDH11, REEP1, SDC2, SFRP1, SOD2, SPRED2, THY1, TRIM2

Gene set: LJP005 SKBR3 3H-radicicol-0.37
